# BA-10-WH12_0.01uM

Organism: Homo sapiens
Source: Harmonizome dataset NIBR DRUG-seq U2OS MoA Box Gene Expression Profiles
Set type: drug perturbation
Association: gene-drug perturbation associations by differential expression of gene following drug perturbation
Measurement: gene expression by RNA-seq

Dose=0.01uM, N-[5-(1-methylcyclopropyl)-1H-pyrazol-3-yl]-5-(5,6,7,8-tetrahydropyrido[3,4-d]pyrimidin-4-yloxy)indole-1-carboxamide, VEGFR-2 (FLK-1/KDR) Inhibitors targeting KDR (Novartis, 56970466)

Increased expression (9):
- FKBP1A (FKBP prolyl isomerase 1A)
- SERP1 (stress associated endoplasmic reticulum protein 1)
- TIMM8B (translocase of inner mitochondrial membrane 8 homolog B)
- CIB1 (calcium and integrin binding 1)
- SF3B6 (splicing factor 3b subunit 6)
- RPL31 (ribosomal protein L31)
- PGP (phosphoglycolate phosphatase)
- VAPA (VAMP associated protein A)
- CDC20 (cell division cycle 20)

Decreased expression (9):
- CHEK2 (checkpoint kinase 2)
- ZFYVE26 (zinc finger FYVE-type containing 26)
- ANKRD13D (ankyrin repeat domain 13D)
- ZFAND5 (zinc finger AN1-type containing 5)
- B4GAT1 (beta-1,4-glucuronyltransferase 1)
- PTDSS2 (phosphatidylserine synthase 2)
- TMEM243 (transmembrane protein 243)
- SRD5A1 (steroid 5 alpha-reductase 1)
- RAMACL (RNA guanine-7 methyltransferase activating subunit like)

Link: https://pubchem.ncbi.nlm.nih.gov/compound/56970466
